# MGS261 Human prim myotube diff v undiff GSE26145

Organism: Homo sapiens
Source: Enrichr library SysMyo Muscle Gene Sets
Set type: genes differentially expressed in disease samples or models against controls
Resource: http://sys-myo.rhcloud.com/

Up-regulated or higher (300):
A2M, ABCC9, AFAP1L1, AGBL1, AGL, AIF1L, AK9, AKAP6, ANK2, ANK3, APOBEC2, ARHGAP42, ARMC9, ARPP21, ASB14, ASB4, ATP1B4, ATP8A1, ATP9A, BCAS1, BEST3, BHLHE40, C1orf105, C4orf54, CACNA1S,
CACNA2D1, CACNB1, CACNG1, CAPN3, CCDC141, CCDC169, CCDC169-SOHLH2, CCDC39, CD36, CDK18, CEMIP, CKM, CKMT2, CLCN4, CLCN5, CLSTN2, CMAHP, COL14A1, COL19A1, CPEB3, CPEB4, CRYAB, CSRNP3, CSRP3, CTNNA3,
CXCL12, CYP1B1, CYP2J2, CYSLTR1, DACT1, DCLK1, DCLK2, DCX, DHCR7, DIP2C, DLG2, DNAJA4, DOCK11, DPYSL5, DRAM1, DTNA, ECM2, EFHD1, EGF, EGLN3, ELAVL2, ENO3, ENPP2, ERBB3, EXOC6,
F13A1, FABP3, FADS2, FBXO16, FBXO40, FBXW7, FER1L6, FGD6, FGF13, FHL1, FHOD3, FILIP1, FLRT2, FNDC5, FNIP2, FOLR1, FRAS1, FRK, FRMPD1, FSD1L, GALNT13, GALNT17, GEM, GPNMB, GPRC5B,
GPRC5C, GRAMD2B, HACD1, HDAC9, HJV, HMBOX1, HMGCS1, HOMER1, HRC, HS6ST2, HSPA12A, HSPB3, HUNK, ICOSLG, IQCJ, ITGA1, ITGA6, ITGB1BP2, ITPR2, JAM2, KBTBD12, KCND2, KCNJ2-AS1, KCNN3, KLHL24,
KLHL31, KLHL40, LDB3, LDLR, LGR4, LIMCH1, LINC00702, LITAF, LMOD2, LMOD3, LOC100131138, LOC100506114, LOC100506718, LOC100506948, LOC100996658, LOC101060141, LOC101060525, LONRF3, LRRC39, LRRN1, M1, MAMDC2, MAPK10, MAPRE3, MAS1,
MBP, MED12L, MEF2A, MEF2C, MFSD2A, MLLT11, MOB1B, MOSPD1, MSMO1, MSS51, MTURN, MXRA5, MYBPC1, MYBPC2, MYEF2, MYH2, MYH3, MYH6, MYH7, MYL1, MYL11, MYL2, MYL3, MYL4, MYL6B,
MYOM1, MYOM2, MYOM3, MYOT, MYOZ2, NAV3, NBEA, NCALD, NEB, NPY6RP, NRAP, OSGIN2, PADI2, PAR4, PARM1, PCDHB12, PCDHB13, PCDHB16, PDE2A, PDE4DIP, PDE7A, PDZRN3, PGM5, PIK3C2B, PKHD1,
PKIA, PLCE1, PLEKHG7, PLN, POLB, POPDC2, POSTN, POU5F1B, PPFIBP2, PPM1E, PPM1K, PPM1L, PPP1R12B, PPP2R3B, PRKCQ, PRKG1, PRUNE1, PRXL2A, RAB9B, RABGAP1L, RAPGEF1, RASSF2, RBFOX1, REEP1, RETREG1,
RIPOR2, RMDN2, RNF144B, RNF152, RRAGD, RTN3, SCD, SEL1L3, SEMA6A, SERPINB12, SFRP4, SGCG, SHISA4, SLC15A2, SLC24A2, SLC40A1, SLC41A2, SLC4A4, SLC8A3, SLCO5A1, SLN, SMPX, SMYD1, SNORD115-23, SNORD115-32,
SNORD115-7, SOHLH2, SORBS2, SRL, SSPN, ST8SIA2, STK38L, SVIL, SYNGR2, SYNPO2L, TANC1, TGFB3, TIGD4, TLCD4, TMEM117, TMEM178B, TMEM182, TMEM38B, TMOD1, TNIK, TNNC1, TNNC2, TNNT1, TNNT2, TNNT3,
TPD52L1, TPM2, TPM3, TPRG1, TRDN, TRIM54, TRIM63, TSPAN7, TTN, TXLNB, UCP2, UNC45B, USP13, VASH1, VASH2, VDR, VGLL2, WIPF3, XIRP1, XIRP2, XRCC4, ZNF106, ZNF138, ZNF483, ZNF704

Study: GSE26145
